# Furosemide_NCI-H661

Organism: Homo sapiens
Source: Harmonizome dataset Tahoe Therapeutics Tahoe 100M Perturbation Atlas
Set type: drug perturbation
Association: gene-drug perturbation associations by differential expression of gene following drug perturbation
Measurement: gene expression by RNA-seq

Furosemide perturbation in NCI-H661 cell line (Tahoe Therapeutics)

Increased expression (100):
- COL11A1 (collagen type XI alpha 1 chain)
- UACA (uveal autoantigen with coiled-coil domains and ankyrin repeats)
- PCLO (piccolo presynaptic cytomatrix protein)
- DOCK5 (dedicator of cytokinesis 5)
- COL5A2 (collagen type V alpha 2 chain)
- TOP2A (DNA topoisomerase II alpha)
- CDH10 (cadherin 10)
- CCN2 (cellular communication network factor 2)
- ERBB4 (erb-b2 receptor tyrosine kinase 4)
- NUCKS1 (nuclear casein kinase and cyclin dependent kinase substrate 1)
- MED12L (mediator complex subunit 12L)
- BLTP1 (bridge-like lipid transfer protein family member 1)
- EIF4G2 (eukaryotic translation initiation factor 4 gamma 2)
- FER (FER tyrosine kinase)
- NTM (neurotrimin)
- MED13L (mediator complex subunit 13L)
- HNRNPA1 (heterogeneous nuclear ribonucleoprotein A1)
- EEF2 (eukaryotic translation elongation factor 2)
- EEF1A1 (eukaryotic translation elongation factor 1 alpha 1)
- CADM2 (cell adhesion molecule 2)
- ANKRD12 (ankyrin repeat domain 12)
- HSP90AB1 (heat shock protein 90 alpha family class B member 1)
- SPTBN1 (spectrin beta, non-erythrocytic 1)
- FAT1 (FAT atypical cadherin 1)
- PDGFC (platelet derived growth factor C)
- XPO1 (exportin 1)
- OSBPL8 (oxysterol binding protein like 8)
- ITPR2 (inositol 1,4,5-trisphosphate receptor type 2)
- PEG10 (paternally expressed 10)
- FBXL17 (F-box and leucine rich repeat protein 17)
- TPR (translocated promoter region, nuclear basket protein)
- TENM3 (teneurin transmembrane protein 3)
- WWOX (WW domain containing oxidoreductase)
- BNIP3 (BCL2 interacting protein 3)
- XRN1 (5'-3' exoribonuclease 1)
- TBC1D5 (TBC1 domain family member 5)
- PCDH7 (protocadherin 7)
- RBMS3 (RNA binding motif single stranded interacting protein 3)
- AHNAK (AHNAK nucleoprotein)
- MKI67 (marker of proliferation Ki-67)
- CDH19 (cadherin 19)
- CENPF (centromere protein F)
- FOXG1 (forkhead box G1)
- ZNF608 (zinc finger protein 608)
- DNAH14 (dynein axonemal heavy chain 14)
- POLR2B (RNA polymerase II subunit B)
- NFKBIA (NFKB inhibitor alpha)
- MYO9A (myosin IXA)
- FTH1 (ferritin heavy chain 1)
- CKAP5 (cytoskeleton associated protein 5)
- VAPA (VAMP associated protein A)
- TGFB2 (transforming growth factor beta 2)
- DST (dystonin)
- SCAF11 (SR-related CTD associated factor 11)
- NR3C1 (nuclear receptor subfamily 3 group C member 1)
- NBEA (neurobeachin)
- CRISPLD1 (cysteine rich secretory protein LCCL domain containing 1)
- ERC2 (ELKS/RAB6-interacting/CAST family member 2)
- GREB1L (GREB1 like retinoic acid receptor coactivator)
- CRIM1 (cysteine rich transmembrane BMP regulator 1)
- H1-0 (H1.0 linker histone)
- ZC3H12B (zinc finger CCCH-type containing 12B)
- EPRS1 (glutamyl-prolyl-tRNA synthetase 1)
- CDC42BPA (CDC42 binding protein kinase alpha)
- VEGFA (vascular endothelial growth factor A)
- FN1 (fibronectin 1)
- PABPC1 (poly(A) binding protein cytoplasmic 1)
- ANKRD28 (ankyrin repeat domain 28)
- LRBA (LPS responsive beige-like anchor protein)
- LPIN2 (lipin 2)
- ITSN2 (intersectin 2)
- WWTR1 (WW domain containing transcription regulator 1)
- GSE1 (Gse1 coiled-coil protein)
- BBX (BBX high mobility group box domain containing)
- CTNNA3 (catenin alpha 3)
- WDPCP (WD repeat containing planar cell polarity effector)
- DCBLD2 (discoidin, CUB and LCCL domain containing 2)
- RANBP17 (RAN binding protein 17)
- PACS1 (phosphofurin acidic cluster sorting protein 1)
- LSM14A (LSM14A mRNA processing body assembly factor)
- CASC3 (CASC3 exon junction complex subunit)
- NFE2L1 (NFE2 like bZIP transcription factor 1)
- SAMD11 (sterile alpha motif domain containing 11)
- HCN1 (hyperpolarization activated cyclic nucleotide gated potassium channel 1)
- ADAR (adenosine deaminase RNA specific)
- YTHDC1 (YTH N6-methyladenosine RNA binding protein C1)
- SVIL (supervillin)
- PTPN12 (protein tyrosine phosphatase non-receptor type 12)
- EXOC4 (exocyst complex component 4)
- RABGAP1L (RAB GTPase activating protein 1 like)
- ZNF146 (zinc finger protein 146)
- ARHGEF12 (Rho guanine nucleotide exchange factor 12)
- MBIP (MAP3K12 binding inhibitory protein 1)
- PNN (pinin, desmosome associated protein)
- MCL1 (MCL1 apoptosis regulator, BCL2 family member)
- FUT8 (fucosyltransferase 8)
- TTC17 (tetratricopeptide repeat domain 17)
- FXR1 (FMR1 autosomal homolog 1)
- PCNT (pericentrin)
- SMC4 (structural maintenance of chromosomes 4)

Decreased expression (100):
HSPA5, BACH2, TMSB10, TSC22D2, PTMA, VIM, HDAC9, PLPP1, NRG1, ROBO1, SNX6, CTNNA2, PPP1R12A, CAMTA1, IMMP2L, IARS1, SIPA1L3, HS3ST5, KDM3A, PCDH9, RPS16, SYT1, ZFAND3, CHD1, SRP54,
YWHAE, ZEB2, NEBL, MARCHF6, PAFAH1B1, ZCCHC7, SPAG9, ATXN2, MRPS6, RBM20, MRPS30, TCF12, RAB31, NPAS3, YWHAZ, DLG1, RPLP1, DYRK1A, FNDC3B, KCNQ5, RHEB, CDH4, MYO10, TENM2, PLEKHA5,
CXADR, SLC5A3, TRPS1, SMG1, GNAS, HDAC2, ITGAV, PGAP1, STRN3, ZFPM2, JARID2, PHF3, MORF4L2, MATR3, EMP1, NPR2, NOP58, RALGAPA1, PTGES3, HSP90B1, TUT4, ANK2, RAD21, NXN, SOX2,
SLC38A1, RCOR1, RFPL4B, TNRC6B, BMPR2, ZMYM2, NUP153, FILIP1, SEMA3A, HMGA1, CACNA2D1, MAP4K3, TP53BP2, SLC44A5, CSNK1A1, UBE3C, PLK2, CYB5B, NACA, TPM1, ASXL1, LUZP2, ANP32A, IGF1R, CLTC
